Organism: Mus musculus (genes given as human orthologs)
Source: Harmonizome dataset GEO Signatures of Differentially Expressed Genes for Gene Perturbations
Set type: gene perturbation
Association: gene-gene associations by differential expression of gene A following perturbation of gene B
Measurement: gene expression by microarray

Increased expression (325):
AXIN1 CHRNB1 TIPARP ALOX15 ANKRD28 ADAMDEC1 GALNT3 HABP2 GSR PERP VPS45 SEC14L2 CXCL2 NANOG FOXC1 UGT8 RAD54L HK2 CD3G AIRE LAT2 SOX15 CYP4A11 WDSUB1 PPP1R2
DBP LMAN1 FGF18 THBS2 CCNG2 HSD17B1 RASD1 TRIM46 CUL4A TRIB3 SPARCL1 SNX27 RGS11 RAD1 GTF2A1 INHBB BHLHE40 P2RY1 LANCL1 PIM3 PIGN FBXW5 SCEL SIX5 SLC7A3
SGF29 NCOA2 HSPB1 ACO1 FAM13B RANBP9 RARA BNIP1 ISL1 ZNF276 RUVBL1 PRRX2 WNT11 VPS37C COL6A1 PFKFB3 TM7SF2 COPS4 ZIK1 SLURP1 MYO5A RCN3 RASA4 TWIST1 GPX3
PTGER4 BNIP3 SLC30A9 GOLM1 GNS FGF5 PLCD1 STARD10 PTK7 STC2 SEPHS2 TNFSF12 ADORA1 LARGE1 TRHR RCOR1 FABP3 SLA SPRYD4 ZBTB7B GAB2 ZNF282 GLI2 DNAJB5 PNN
OGN CASQ1 USP12 ARPP19 MSRB1 ADAM15 AMBN MAP7D1 DRAM2 OMD GNGT2 MYF5 BLOC1S1 HOXC9 EPB41L1 SLC9B2 CNR2 EDIL3 FGFR2 KCNA7 BCKDK TLL1 PGK2 MYZAP ATP2A3
SCARB2 FGF13 PTPRM NUCB2 PLAUR GPR132 NBEAL2 GPM6B GP1BB CYP8B1 TSPAN5 STC1 PIK3R2 VEGFA EFNA1 LOC81691 LTBP1 SERPINE1 DPP3 HFE RAD50 SEMA3A SPDEF IMPA2 SLC60A1
RUNX1 LIPE MRPS31 SGIP1 CALCRL COL6A2 PKHD1 CLIP4 GSTM1 STAT5A PEA15 CEP89 SYCN CCNB1IP1 FOXB1 CAVIN3 PTER PSAP CHI3L1 PROX1 YAP1 ESS2 PAPOLA ENTREP3 DDIT4
ZSCAN2 PLA2R1 ZNF213 MEIS2 POU2F1 INHBE ENY2 PFKFB1 IL1RAP CPXM1 ZFP90 C8G KCNJ8 SCN10A WDR45 TIAL1 GDF15 PSAT1 CPE SWAP70 TCP1 CXCL3 PDCD2L TNFRSF19 ZNF22
NSD1 MET TBP PNLIPRP1 ST3GAL2 MPL PHLDA1 COQ5 MRC2 NR1I2 PTPA NPY RSPO2 PLEKHO1 NKX3-1 MMP17 ANKRD1 RC3H2 NUCKS1 MYH9 CTSE LGALS3 SSPOP C1QTNF1 P4HA1
UBAC2 NDEL1 REXO1 MGMT PTPRG CTF1 OTOG PRKCH EYA3 RPL18 VCAN ELMOD3 DHX9 MRE11 ZNF23 PAM CSNK1G2 TASOR CRYL1 EEA1 PHETA1 GRIA3 TRPC6 FAP MAPRE3
NDST1 TGFA UCP2 PRF1 SLC25A17 BARD1 GNA14 PGLS DDX54 OSBPL11 B3GALNT1 PTRH1 PSTPIP2 RGS5 TEP1 FLT1 ADIPOR2 ACADS DLG4 POLR1C GAD1 PTGDR KDM5A TMT1A PHTF1
HAUS4 LYVE1 FXYD5 HEPH NAV1 TMEM45A COL4A5 AMACR MNAT1 ATP6V0B LTB4R SLC25A4 PKIA CCL1 TMEFF1 DTNB LNX1 RHOJ SPPL2B SAR1B LPAR1 PAK4 RAB5B SLC2A5 U2SURP
CLK4 AKR1C4 CISD1 ZZZ3 NAB2 VAV2 SERF2 BMPR2 ESRP2 FGA DNAJB4 PFDN2 PFKP GABRA6 GLA USP22 TGFBR1 C1QTNF3 RAB33A NOTCH1 MAGEL2 ELAVL2 PFKM PTN MEOX2

Decreased expression (165):
ABCA2, ABCF3, ACAP1, ACOT9, ACTL6A, AKAP7, ALK, AP2S1, AREG, ARF3, ARF4, ARIH2, ASIC5, ATG5, ATG7, ATP2A2, ATP5PB, BPGM, CA8, CACNG1, CAPN7, CCKAR, CCL11, CD19, CD96,
CDCA7, CDH1, CDK11A, CDON, CDX1, CDX2, CFI, CLCN2, CNN1, CNTN3, CRIPTO, CSTF3, CYP2J2, DBF4, DCTN3, DDX46, DERL2, DHX36, DPPA4, DRAP1, DRC1, ECI1, EDEM2, EI24, EPRS1,
ERCC4, ESRRB, FAAH, FES, FOXJ1, FUT1, FXR2, GALR3, GBP2, GBP3, GDF5, GMCL1, GPR50, GRIA2, GRIA4, GRIN1, GSDME, H1-3, H2AZ1, HAO2, HDAC1, HLA-DOB, HOXA13, IL18, IL1RN,
IVD, JPT1, KCND3, KCNS1, KCTD9, KDELR2, KRT86, LALBA, LIN9, LRPPRC, MAG, MEPCE, MGST3, MKNK2, MR1, MRPL39, MTMR9, MTX2, MZT2A, N4BP1, NAA10, NACC2, NDUFA13, NDUFS1, NPDC1,
NXF1, NXPH1, OTULINL, PAIP2B, PAPOLB, PBX3, PCNP, PCP2, PHLDA3, PIGR, PIK3C3, PLK4, PLPPR2, POU1F1, PPIH, PPP2R5D, PRKG2, PRMT1, PRSS1, PTPN20, PTPRO, RB1, RFK, RNF14, RTCB,
RUFY1, RUVBL2, SAP18, SDHB, SDSL, SEC11A, SERPINA5, SERPINB4, SETD3, SFTPD, SGCD, SLC1A2, SLC4A5, SLU7, SPINT2, SRSF10, STARD3, STK36, STRADA, SUCLG1, SYNGR4, TACC3, TAGLN, TAX1BP1, TBX15,
TCEA1, THOC3, TPP1, TWIST2, UBLCP1, UNC13B, UNG, USP24, VPS51, VRK1, XPO7, ZHX1, ZIC3, ZNF281, ZNF644

Gene list: RB_Deficiency_GDS2757_644_mouse_Embryonic livers (day 12.5)
Study: GDS2757
Link: http://www.ncbi.nlm.nih.gov/geo/query/acc.cgi?acc=GDS2757
